Set: Sepsis C0243026 mouse GSE4479 sample 150
Species: Mus musculus
Database: Enrichr library Disease Perturbations from GEO
Study: GSE4479
Set type: genes differentially expressed in disease samples or models against controls
Resource: http://www.ncbi.nlm.nih.gov/geo/

Up-regulated or higher (283):
1110059E24Rik, 1200015M12Rik, 1200016E24RIK, 1500011B03Rik, 2310035P21Rik, 4432414F05Rik, 5430434G16Rik, 5830407E08Rik, 5930436O19Rik, Ahsp, AIM1, Akr1a1, Alas2, Apex1, Arap2, Arid5a, Arid5b, Arl5a, Arrdc3, Atp1b1, Atp5f1d, AU020206, AY036118, B2m, Bach2,
Bcl2l11, Bcl3, Birc2, Birc3, Bltp1, Btg1, Btla, C1qtnf12, C230085N15Rik, Ca1, Carns1, Cblb, Ccdc71, Ccr6, Cd24a, Cd47, Cd81, Cdk6, Cdkn2d, Ces2g, Chmp4b, Cks2, Clic4, Cndp2, Cox5b,
Crlf2, Ctla2b, Ctla4, Ctse, Cyb5a, Cytip, D130062J21Rik, D17H6S56E-5, D230019N24Rik, Dad1, Daxx, Dazap2, Dctn2, Ddit4, Dhx40, Dtx3l, Dusp1, Dusp2, E430014B02Rik, E430024C06RIK, Eci2, Egln2, Eif3b, Eif5a, Elp2,
Emb, Emd, Ermap, Etv6, Fam107b, Fkbp5, Flot2, Fnbp4, Foxp3, Frat2, Frmd4a, Fus, G3bp2, Gatm, Gbp10, Gbp2, Gbp6, Gbp7, Gimap6, Gm10709, Gm12508, Gm13363, Gm16374, GM19420, GM19558,
Gm4076, Gm4354, Gm5817, Gm6402, Gm7367, Gm7536, Gm8225, Gm8369, Gpr171, Gpr18, Gpr65, Gramd2b, Gramd4, Grk6, Grn, Gstp1, Gtf2a2, Gzmb, H2-Aa, H2-Ab1, H2-Q6, H3f3b, H4c3, Hba-a2, Hbb-b1,
Hbb-b2, Helz2, Hemgn, Hif1a, Hmgn1, Hnrnpdl, Hnrnpk, Hnrnpul1, Ifi211, Ifi27l2a, Ifi35, Ifi47, Ifih1, Ifit1, Ifit3, Ifitm1, Ifitm2, Ifitm3, Ifngr1, Igfbp4, Igh-VJ558, Igtp, Iigp1, Il2rb, Insig1,
Irgm1, Isg15, Isg20, Klf13, Klhdc2, Lamp2, Lcn2, Ldha, LOC100048552, LOC100503055, LOC100504120, LOC100504949, LOC630855, Lsm4, Ly6a, Ly6c1, Ly6e, Macroh2a1, Map3k5, Map3k8, Mcm4, Mfhas1, Mfsd6, Mki67, Mndal,
Morf4l2, Mt1, Mt2, Mxd1, Myl12b, Ndfip1, Ndrg3, Neb, Nek9, Nfkbia, Ngp, Nol10, Npm3-ps1, Oasl2, Odc1, P2ry10, P2ry14, Parp9, Pde3b, Phlpp1, Pik3ip1, Plac8, Plcl2, Ppp1r21, Ppp2r1a,
Prdx2, Psma2, Psmd14, Psme1, Ptpn1, Ptpn22, Pus7, Ramp3, Rapgef6, Rbm3, Rgs1, Rhag, Rnf125, Rnf19a, Rnf213, Romo1, Rpap3, Rpl18, Rpl18a, Rpl28, Rpl3, Rpl31-ps12, Rpl36, Rplp0, Rps17,
Rps18-ps6, Rps2, Rps26, Rps28, Rps5, Rps6-ps4, Rras2, Rsad2, Rtf1, Rtp4, Rundc3b, Saa3, Samhd1, Satb1, Sdhaf1, Sf3a2, Sh3bp5, Sin3b, Skap2, Slc35e2, Slc39a1, Slc4a1, Slfn2, Smchd1, Snhg8,
Socs3, Srgn, Srsf4, Srsf6, Ssh2, Stat3, Stk24, Taf9-ps, Tapbp, Tdg, Tgtp1, Tmem64, Tnfaip3, Tnfrsf4, Tomm6, Trib2, Trim25, Trim30a, Tspan13, Ttyh3, Txnip, Ubald2, Ubb-ps, Ubc, Usf2,
Vmp1, Ybx3, Zbtb22, Zfp1, Zfp281, Zfp36l2, Zfp53, Zmiz2

Down-regulated or lower (316):
Capza1, AI504432, Gt(ROSA)26Sor, Prkcq, Btg2, Fkbp3, Bcl11b, St8sia6, Wdr82, Coro1a, Laptm5, Spcs3, Nap1l4, Zfp26, Stk4, Cdca4, Gpr183, Atp6v1d, Dnajb9, LOC381765, Cnn2, Cd96, Filip1l, H2-K1, Ppia,
Rsrp1, Gng5, Cdc42ep3, Calm1, Ormdl1, Zfp809, D030056L22Rik, Nlk, Abracl, Sp1, Fxyd5, Igkv8-30, Klhl9, Acsl5, A630023P12Rik, Mdh2, Tbca, 2410004B18Rik, Smpdl3a, BC031181, Rap1a, Tuba1a, Heca, Ppip5k2, Ripor2,
Dock11, Stk17b, Rgs10, Cdk17, Hsp90b1, Ngly1, Gimap1, Atp11b, Setd1b, Ptges3, Arhgdib, Ranbp1, Rheb, Cdipt, BC094435, Ankrd44, Dynll1, Dmxl1, Tmem230, Ahsa2, Tmem71, Cd52, Gm2710, Sell, Kdelr1,
Rinl, Ccng1, Lck, Arl6ip1, Tmsb4x, Nptn, Hsd11b1, Lbr, Ms4a4c, Cggbp1, Gpr174, Hspd1, Prps1l3, Tmsb10, Sh3kbp1, LOC665506, Rac2, Hspa8, Atp1b3, Ywhah, Tmem9b, Tesc, Actn1, Naca, Rpl7,
Msl2, Iglc2, Clk1, Hdac1, Sesn3, Crip1, Hsph1, Gimap8, Glipr1, Ptprcap, Adgre5, Actg1, Srsf7, Rgs19, Itgb7, Rpa1, Cept1, Pura, Ppm1b, Ppp4r2, Npm1, Mogs, Dpysl2, Itm2b, Tvp23b,
Il27ra, Paip2, E430010N07Rik, AI661384, Arl4c, Stk10, Stag2, Tmco1, Tuba4a, S100a6, Actb, Dnajb1, Adcy7, Atg3, Osbpl8, Dek, Cacybp, Gm3150, Nsg2, Atp10d, Dyrk2, Atp5pd, Ifi203, Kpna2, Gm19579,
Tspan14, Septin9, Tpm4, Mylip, Utp3, Egr2, Mat2a, Degs1, Lrrc8a, Lcp1, S100a9, Xlr4c, Izumo1r, Luc7l3, Esco1, Gimap4, Ndufa13, Saraf, Igkc, Eef1b2, Ppp1r18, Selenop, Myl6, Esyt2, Lamtor3,
Ptprc, Vbp1, Gm6788, Trat1, Sash3, Sh3bgrl3, Dgka, Hnrnpu, Vrk3, Hexa, Prkcb, Gm5526, Cbfb, Lrrfip1, Flna, Cd5, Actr3, Mppe1, Eef1e1, Appl2, Rasgrp1, Pou2af1, Pdlim4, Chd3, Iglc3,
Dmac1, Arln, Tceal9, Gramd1a, Dhx15, Ddx17, Hspa4, Dtx1, Mia2, Rap1b, S100a10, Gltp, Tmx1, Rgl2, Polr2g, Mcts1, Retreg1, Dapl1, Fam78a, Id3, Pdk1, Chmp5, Mex3b, Trappc8, Eif1b,
Erdr1x, Ptger4, Septin7, Chordc1, Cd48, Akap11, AI467606, Cotl1, Ywhab, Rab33b, Itgal, Thy1, Mob1a, H3f5, Zranb2, Rexo2, Pcna, Ptpn6, Mien1, Sirt7, Sp3, Rassf5, Srp14, Shisa5, Zscan26,
Fam168b, Otulinl, Actr2, Fyn, Ms4a4b, Fnta, Lpar6, St8sia4, Igkv6-23, GM20253, Igip, Zfp946, Ccm2, Ccnd2, Add3, Rps6ka1, Dnaja1, S100a8, Spn, Inpp5b, Nherf1, Eef1a1, Stk26, Gm11346, Klrd1,
9430025N12Rik, Egr1, Tspan32, Itgb2, Smc4, Acp5, Znrf2, Zbtb18, Man1a, Manf, Gpsm3, Tes, Jchain, Cd3g, Tmem181b-ps, Wipf1, Mrfap1, St6gal1, Atf7ip, Itga6, C78339, Card6, Rfx7, Zbtb11, Morf4l1-ps1,
Nxpe3, Macf1, Dgkz, Chaserr, Cklf, Oxct1, Smim15, Sptan1, Cd3d, Emp3, Eif4a2, Arfip1, Lgals1, Anxa5, Casd1, Cct4
